# BRD-K10207760_-666_A375_6.0_h_10.0_um

Organism: Homo sapiens
Source: Harmonizome dataset LINCS L1000 CMAP Signatures of Differentially Expressed Genes for Small Molecules
Set type: small molecule perturbation
Association: gene-small molecule associations by differential expression of gene following small molecule perturbation
Measurement: gene expression by L1000 assay

Increased expression (24):
- 1060P11.3
- ACBD3 (acyl-CoA binding domain containing 3)
- ALDOC (aldolase, fructose-bisphosphate C)
- BNIP3 (BCL2 interacting protein 3)
- BNIP3L (BCL2 interacting protein 3 like)
- CEMIP (cell migration inducing hyaluronidase 1)
- CLDN3 (claudin 3)
- DDIT4 (DNA damage inducible transcript 4)
- DNAJB9 (DnaJ heat shock protein family (Hsp40) member B9)
- DUSP2 (dual specificity phosphatase 2)
- FADS1 (fatty acid desaturase 1)
- FAR2 (fatty acyl-CoA reductase 2)
- GDF15 (growth differentiation factor 15)
- GOLT1B (golgi transport 1B)
- H1-0 (H1.0 linker histone)
- LGR5 (leucine rich repeat containing G protein-coupled receptor 5)
- MAF (MAF bZIP transcription factor)
- MAP7 (microtubule associated protein 7)
- NID2 (nidogen 2)
- RNF167 (ring finger protein 167)
- SLC2A3 (solute carrier family 2 member 3)
- SQSTM1 (sequestosome 1)
- WIPI1 (WD repeat domain, phosphoinositide interacting 1)
- XBP1 (X-box binding protein 1)

Decreased expression (14):
KRT6A S100A2 GPRC5A PBX3 CXCL13 IGF2BP3 CAV2 LYPD1 FGG IGF1R KRT13 PHLDA1 VAMP8 C1QA
